Organism: Homo sapiens
Source: Harmonizome dataset Tahoe Therapeutics Tahoe 100M Perturbation Atlas
Set type: drug perturbation
Association: gene-drug perturbation associations by differential expression of gene following drug perturbation
Measurement: gene expression by RNA-seq

Increased expression (100):
MT2A VIM TP63 PSD3 DST RPS12 NFAT5 IMMP2L CD44 RPS8 GBE1 HLA-B TMSB10 RPL37A RPL36 RPS19 TPT1 MT1E SEMA3A RPL31 RPS3 RPL26 RASSF8 CADM2 CAPRIN2
RPL35A RPLP2 RPL12 SP100 IFI6 RPLP1 STAT1 ZDHHC14 RAD51B RUNX1 TSC22D1 RPL36A PRELID2 NPAS2 RPS6 EIF2AK2 RPL37 DPYD B2M RPS17 RPS25 WWTR1 PDE10A BCAR3 AGAP1
HDAC9 PARP14 RPS27 PLEKHA4 RPL19 RPS24 EHBP1 RPL23 IL1RAPL1 PLSCR1 RNF213 CSMD3 ENO2 RPL27 ANGPTL4 WARS1 FTL MACF1 SMYD3 SERPINE1 EXOC4 VCL LPP RIGI GNGT1
RPS13 SERPINA3 HIVEP3 PTMA TRIM56 HLA-A RPL35 RPS29 BIRC3 RPL18 SQSTM1 RPS14 DDX60L IFIH1 EFNA5 RERE CFAP299 TNS3 RPL28 ADAM10 ZBTB38 DNER FMNL2 RACK1 RPL9

Decreased expression (100):
GAPDH, HSPA5, HSP90B1, TXNRD1, PABPC1, EEF2, HSPA9, WDR43, GARS1, MAP1LC3B, TM4SF1, ERO1A, NPM1, UBC, UAP1, CANX, PPP2R2A, APP, KDM3A, EZR, RBM39, MATR3, EIF4A1, TSC22D2, LRPPRC,
TNFRSF10D, TFRC, AHNAK, RLF, ANXA1, PUM2, NUP58, ACTG1, WDR45B, EIF3A, NOP58, AP2B1, PRKDC, RTN4, NAMPT, PDIA3, FOXJ3, DHX9, HSPD1, FUS, LOC112694756, SEPTIN7, GPRC5A, WAC, NPR2,
SMURF2, FXR1, CKAP5, KCMF1, TOP1, ZFR, IARS1, SBNO1, OLA1, TOP2A, MARCHF6, CRIM1, PRRC2C, HSP90AB1, KMT2C, PUM1, PDIA6, XPO1, CENPF, HNRNPU, ECT2, SYNCRIP, GOLGA4, CUL3, ADAM9,
YWHAE, SCD, ADAM17, DHX15, KIF5B, OGA, STRN3, EMP1, POLR2A, YWHAZ, BRWD1, TAF1D, AHCTF1, UBA2, RBM27, EIF3B, LMAN1, G3BP1, HIF1A, PIK3C2A, RBM25, HOOK2, YBX3, RNF145, POTEF

Set: PH-797804_MIA PaCa-2
PH-797804 perturbation in MIA PaCa-2 cell line (Tahoe Therapeutics)
